BRD-K96083840_-666_MCF7_6.0_h_10.0_um
Homo sapiens, Harmonizome dataset LINCS L1000 CMAP Signatures of Differentially Expressed Genes for Small Molecules

Set type: small molecule perturbation
Association: gene-small molecule associations by differential expression of gene following small molecule perturbation
Measurement: gene expression by L1000 assay

Increased expression (34):
- 1060P11.3
- KANK1 (KN motif and ankyrin repeat domains 1)
- HLA-B (major histocompatibility complex, class I, B)
- NEK7 (NIMA related kinase 7)
- NIBAN1 (niban apoptosis regulator 1)
- PTGS1 (prostaglandin-endoperoxide synthase 1)
- PRKAR2B (protein kinase cAMP-dependent type II regulatory subunit beta)
- INHBB (inhibin subunit beta B)
- RGS2 (regulator of G protein signaling 2)
- CTNND1 (catenin delta 1)
- SERPINE2 (serpin family E member 2)
- H2BC5 (H2B clustered histone 5)
- HLA-G (major histocompatibility complex, class I, G)
- NEFH (neurofilament heavy chain)
- TMEM158 (transmembrane protein 158)
- SLC2A1 (solute carrier family 2 member 1)
- ABLIM1 (actin binding LIM protein 1)
- OXTR (oxytocin receptor)
- TNFRSF21 (TNF receptor superfamily member 21)
- TACSTD2 (tumor associated calcium signal transducer 2)
- CKAP4 (cytoskeleton associated protein 4)
- ATP2C1 (ATPase secretory pathway Ca2+ transporting 1)
- TRIM2 (tripartite motif containing 2)
- RAI14 (retinoic acid induced 14)
- TNFSF10 (TNF superfamily member 10)
- PLAC8 (placenta associated 8)
- CX3CR1 (C-X3-C motif chemokine receptor 1)
- EHBP1 (EH domain binding protein 1)
- CREB1 (cAMP responsive element binding protein 1)
- DIPK1A (divergent protein kinase domain 1A)
- F3 (coagulation factor III, tissue factor)
- NAMPT (nicotinamide phosphoribosyltransferase)
- PEA15 (proliferation and apoptosis adaptor protein 15)
- ANKRD10 (ankyrin repeat domain 10)

Decreased expression (54):
TSPYL5 TCN1 CXCL5 ADD3 CDCA4 CYTL1 COL2A1 HOXC6 SLC39A8 JAM3 MMP9 IL1R2 GPX7 ROBO1 IFI27 LAMP5 TMEM47 NPTX2 CXCL8 TM4SF4 REG1A RCN3 DUSP6 ATP6V0E1 CALB1
CSGALNACT1 MPO RARRES1 TOR1A CRIP1 PENK CFD STOM GSTM3 GPM6B SERPINA1 CXCL12 COL6A2 SPINK1 COLEC11 FGF13 ALDH1A1 PRR4 CDC45 CYBA CD24 RPS11 CLEC11A SPRY2 ADIRF
TENT5C C1orf54 COCH DKK1
